Set: CPC006 HEPG2 6H-bml-259-80.0
Species: Homo sapiens
Database: Enrichr library LINCS L1000 Chem Pert
Set type: genes differentially expressed after treatment with a drug or compound
Resource: https://clue.io/

Up-regulated or higher (47):
ENPP1, CBLB, CLCN4, ADSL, TJAP1, FRZB, ADRB3, PGGT1B, APOE, AAGAB, ATP2B1, ACVR1, EPOR, CASP1, ZNF329, ADCY2, AOX1, ATP2B2, MIS18A, NR0B1, DAP, AKR1B1, SH3BP5, TBC1D1, BNIP3L,
DDX28, DYNLT3, ERG, ATP2B3, SLC14A2, ALPK1, PTK2B, PRB1, CCND3, FAM234B, MTCL1, NR0B2, LIG3, DICER1, JPT2, GNL3L, ZNF83, DKK3, TEDC2, DMWD, PTPRC, WASHC3

Down-regulated or lower (49):
ABCC8, ALMS1, AMELX, APMAP, ARHGAP28, ARHGEF40, ARID5B, ATG12, BABAM2, CA12, CAPNS1, CCDC33, CCDC40, CDC14B, CDH8, CDK10, CEP57, CHIC2, CHRNG, COPZ2, CRYZ, CSN1S1, CSRP1, DCP1A, DDX19A,
DR1, DSG2, ECEL1, FGF18, GAP43, GLP2R, GRM4, ICAM3, IL1B, ISL1, KRT10, MELK, MROH9, NPEPL1, OXCT1, PPP1R17, PPP2R3C, REEP4, RNH1, RPA1, SNHG20, SOX11, TMEM230, TNFRSF21
